Orchestrates Wharton Jelly Growth-Restricted GSE77260 1
Homo sapiens, Enrichr library RNAseq Automatic GEO Signatures Human

Study: GSE77260
Set type: genes differentially expressed between conditions of a GEO RNA-seq study

Up-regulated or higher (250):
COG4, POLA1, UBBP4, MAPK9, DDX39B, C1QL4, MAP3K3, RAB11FIP4, C1orf35, EEF1A1P14, CHTF18, TMSB4XP8, SRSF3, GPN1, UBE2I, SYNE2, TACC3, PIN1, EEF1A1P19, MCM5, H3C13, MRPL24, EEF1A1P9, SPAG5, MCM7,
DHFR, FAABTP, EEF1A1P11, CDC20, H3C6, ID4, HMMR, HSP90AB2P, FIRRM, EML2, FGF23, BUB1, ASAH2B, RANGAP1, SLC29A1, HRAS, CNKSR3, PRIMPOL, HMGB3, TEDC2, ZWINT, HS3ST2, PKN3, CDKN3, RRP9,
H2AC4, ID3, NMT2, RIMBP3C, AC005086.3, AC004057.1, SAE1, RNASEH2A, LMNA, ST8SIA1, LMNB1, S100A10, LRFN4, ALCAM, CENPI, PRC1, CDKN2C, GUSB, MSH5-SAPCD1, COL13A1, ERLIN1, SART3, RGS4, LRRC45, SAPCD2,
GTPBP3, CIP2A, RGS9, COL17A1, OSGEPL1, MBOAT1, KIF22, EEF1A1P8, TUBB4B, SPCS2P4, RCCD1, NCAPG2, EFCAB12, NEUROD2, EZR, IRAK4, EEF1A1P4, THOC6, SAP30, NUDT1, CCL16, DLGAP5, FANCI, ILKAP, EEF1A1P38,
LGR6, GPAM, MALL, TTLL12, MAP3K14, PGAM5, CTB-159G17.4, GABPB2, JUN, RUVBL1, IL17RE, KCNQ5, TMEM106C, CMKLR2, LMNB2, PYGB, CCNB1, TSPAN5, PRMT7, KRT8, TUBAP2, NCAPG, FMN2, H1-3, H4C9,
RPS6KA4, UBE2S, HMGB2, RAB37, EEF1A1P12, GAPDHP1, SLC1A6, DVL1, RNY4P13, RAP2B, DTYMK, NUP107, TMPO, EZH2, CENPH, STPG1, GAPDHP72, H4C4, PMP22, KHK, ALYREF, NEK2, KIF20A, PRRG3, H4C6,
TCF19, ANKRD33B, COPRS, CTNNAL1, EEF1A1P10, DPYD, CDKN2D, H2BC3, H4C11, ATOH8, PCDHB16, CEP55, MTHFD1, NDE1, NUDCD3, KIF7, TCHP, FANCB, PITHD1, RPL26L1, TMSB4XP4, EEF1A1P22, RP11-1035H13.3, SYNE3, PAQR4,
PIMREG, PPP1R35, TBX2, PCNT, MXD3, EEF1A1P16, DYNLL2, RACGAP1, FLOT1, CDC25C, GPR137C, KRT19, CDCA3, BIRC5, LIMD1, PHF19, APLN, TRIP6, MBOAT2, FZD1, MCM2, EVI2A, UHRF1, ZNF696, TBC1D2,
HABP4, BCS1L, HSP90AA1, ADISSP, DHX9, MELK, RP11-553P9.1, TIMELESS, PFAS, ID1, LRRC4, EIF4A1P4, CKS1B, ITGB1P1, AC004381.6, ENO1, SUPT16H, AHNAK, H3C1, NUSAP1, CARHSP1, LSM4, KIFC1, TUBB3, CEP85,
IQGAP3, EEF1A1P17, PHRF1, SULT1C2, EEF1A1P7, POLD2, TMSB10, SNRNP25, RPS28P7, EEF1A1P29, STX1A, HSPA1B, PPP1R26, VIM, NR2C2AP, PARP1, CTC-543D15.1, KIF4A, CORO1A, RRS1, CAPG, FANCG, INMT, H4C2, PUS1

Down-regulated or lower (250):
INHBE, GPR153, SPOCD1, FKBP11, GBP1, OSTM1, INSIG1, DENND1A, QPCT, NECTIN2, DACT1, KLHL5, CCL7, MRC2, ADAM12, DAP, IL1RAP, TPM1, SH3PXD2A, MAN1A1, SPATA2, GPR68, XXYLT1, ARF4, DEGS1,
NUAK2, EFCAB14, GOLM2, LRP10, TGFBI, FGF2, MYL9, GPR137B, MOV10L1, NAB1, NAMPT, IL1A, TAPBP, NFKBIZ, ST3GAL2, NFATC2, GBP2, TNS1, IRAK2, SOD2, SLC39A14, SEC24D, C3, BMP1, KDM7A,
TMEM87B, PRICKLE2, MAP4K3, CXCL8, FAM114A1, RYK, BBOF1, PITPNM1, SOX5, PTGS2, ADGRB2, SEC24A, CHRNA1, GNS, GLIS3, ICAM1, MPZL1, IL1B, STAT5B, FTH1, VMP1, PCDHGC3, CCL2, TMEM158, TPST1,
GABARAPL1, DNAJB5, IFNAR1, DIXDC1, PXDN, CLDN1, C1S, CXCL3, GRINA, GMIP, ATRN, C1QTNF1, OSMR, NRBF2, ZSWIM4, C1R, PLPPR2, DPP4, PAPPA, TIMP2, C1RL, PEX13, MTMR3, CLSTN1, RCN1,
GREM1, RELB, GDPD1, FAP, MTRNR2L12, MMP2, XBP1, MXI1, ARNT, EIF2AK3, TNIP1, NUAK1, TNS3, SARAF, TSPYL2, TIFA, PTPRK, KDELR2, CACHD1, ADGRA3, CNN2, PALM2AKAP2, ETV6, FAXDC2, LRIG1,
BTBD19, CD82, ST6GALNAC5, AZI2, SNX30, ALG2, SPECC1, PPARA, STC2, ZFAND3, LPCAT2, KDELR1, C5orf15, CXCL1, IRAK3, VDR, VASN, PGM1, KDM5B, HTR1D, TPCN1, B4GALT1, WNT5A, SLC35D1, SLC16A7,
ACO1, TIPARP, TMEM165, COTL1, SVIL, SEMA3C, RNF103, COL1A1, SLC2A10, TCEAL9, PNRC1, TNFSF15, PLOD1, TMEM132A, P4HA1, ROBO1, CERCAM, AMPD3, SMPDL3A, SEC23A, COL6A1, PANX1, IRAG1, COL5A1, NFKB1,
SUSD6, ACVR1, BRWD3, KLF7, PDIA5, TMEM268, ATXN1, TAFA3, NFKB2, CXCL6, ZBTB38, LHFPL2, LPXN, FIBIN, XYLT1, NFKBIA, L3HYPDH, SPARC, DNAJB9, TRIM37, SRPX2, ITGA1, TEAD3, FBN1, ARCN1,
CHN1, FKBP14, IL13RA1, LRRC37A15P, FNDC3B, TOM1, HSD17B14, RHOQ, CEMIP2, SLC11A2, KLHL42, PAIP2, ERN1, SLC19A2, MYOCD, SPSB1, ZNF217, TRAF3IP2, DHX32, ABCA1, MTMR2, BDKRB2, ZSWIM8, OSTC, FRS2,
CTSO, POU2F2, ANTXR1, MINAR1, PBXIP1, IRF2BPL, PGM3, PNPLA6, PDLIM7, PIK3CD, IER3, P3H1, CLIP4, COL1A2, COL16A1, FHL2, KIRREL1, DYM, C2CD2, PCDHGC5, CEBPD, ZC3H12A, TMED10, EML1, TFG
